Organism: Homo sapiens
Source: Enrichr library LINCS L1000 Chem Pert Consensus Sigs
Set type: genes differentially expressed after treatment with a drug or compound
Resource: https://maayanlab.cloud/sigcom-lincs/#/Download

Up-regulated or higher (244):
ACAT2, ACSL3, ACTN1, AGR2, AGTR1, AHNAK2, AK4, ALCAM, ALDOC, ANKRD10, APOD, AQP9, ARHGEF2, ASCL1, ATF4, ATP6AP1, BAG6, BASP1, BHLHE40, BTG1, C2CD5, C5AR1, CAMK2N1, CCNG2, CD36,
CD93, CDC25B, CDKN1A, CEACAM5, CEBPB, CFB, CHN2, CHST15, CLGN, CLIC4, CRISPLD2, CST1, CST3, CTSD, CXCL2, CYB561, CYP4F3, CYP51A1, DCLK1, DDIT3, DDIT4, DENND5A, DHCR24, DHCR7, DNAJC12,
DPYSL2, DUSP3, DUSP4, DUSP5, DUSP6, EBP, ECM1, EDEM1, ELOVL6, ENO2, ERBB2, ERG28, ETS2, F5, FABP4, FADS1, FADS2, FASN, FDFT1, FDPS, FN1, FOXN3, GALNT6, GDF15, GNAS,
GNPDA1, GPNMB, GPR137B, GREM1, GRN, GSDME, GTF2IRD1, HBP1, HCFC1R1, HECA, HERPUD1, HMGCR, HMGCS1, HMGCS2, HMOX1, HSD17B7, IDH1, IDI1, IFITM1, IGFBP2, IGFBP4, INHBA, INSIG1, INSM1, INSR,
IRS2, ITGB4, ITGB5, ITPRID2, JUND, KAT6B, KCNK1, KDM3A, KLHL24, LDLR, LGALS4, LIPG, LMBRD1, LPIN1, LPP, LRP10, LSS, LTBR, LY96, MAFB, MARCKS, MARCKSL1, MDK, MFAP5, MGAM,
MGAT4B, MGLL, MID1IP1, MINK1, MKNK2, MLPH, MSMO1, MTMR11, MUC5B, MVD, MYO1D, NEU1, NPC1, NPC2, NPEPL1, NPIPA1, NRN1, NSDHL, NT5E, NUPR1, ORAI3, PAN2, PANK3, PCK2, PDGFRL,
PHF1, PHGDH, PLAT, PLEKHA5, PLSCR4, PLXNB2, PLXNC1, PNMA2, PNRC1, PODXL, POMZP3, PSAP, PTPRE, PTX3, QPCT, QPRT, RAP1GAP, RAP1GAP2, RBM47, RCN1, RDH11, RET, RGS5, RNASE1, RPS27L,
RRAGC, RRAGD, RRBP1, S100P, SAT1, SC5D, SCD, SCG5, SCGB2A2, SCNN1A, SDCBP, SEC62, SEL1L3, SERINC5, SERPINA1, SERPINB5, SETD5, SFXN3, SIRPA, SLC19A2, SLC2A10, SLC39A8, SLC67A1, SLC7A1, SLC7A11,
SLC7A7, SLC7A8, SLCO4A1, SORL1, SOX9, SPARC, SPP1, SPRY2, SQLE, SQSTM1, SRC, SREBF1, SREBF2, SRPX, STAU1, STXBP2, TAPBP, TBC1D9, TCN1, TFF1, TFF3, TGFB1I1, TIMM9, TIMP1, TKT,
TM7SF2, TMEM97, TNFRSF1A, TOX3, TPBG, TPP1, TRIB3, TSC22D3, TUBA1A, VAT1, VEGFA, VGLL4, WBP2, WDR45, WDTC1, WIPI1, XBP1, ZFP36L1, ZNF91

Down-regulated or lower (245):
ABCD3, ABCF2, ACTC1, ADGRL2, ADK, ADRB2, ADSL, AGPAT5, AK1, AKAP7, AKR1C2, ALG8, ALOX5AP, ANGPT1, APOBEC3G, ARMCX2, BAG2, BCS1L, BDNF, BLM, BPGM, BTG3, C1QBP, CADM1, CAV1,
CAV2, CCL2, CCNA2, CCNB1, CCNB2, CCP110, CCT2, CCT6A, CCT8, CD38, CD69, CDC123, CDC20, CDC25A, CDC42, CDC45, CEBPZ, CENPX, CEP55, CFAP20, CFH, CHEK2, CHMP4A, CHPT1, CKS1B,
COG5, COL3A1, COL4A3, COPS4, COTL1, CRYAB, CSE1L, CSRP2, CTPS1, CXCL13, CYCS, CYP4B1, DHRS11, DIXDC1, DLC1, DLGAP5, DLK1, DNAJC9, DNM1L, EFEMP1, EFHD1, EIF2B3, EIF4A3, EIPR1, ELANE,
ELAVL1, ELP1, EXOSC2, FASTKD1, FBLN5, FEN1, FOCAD, FOSB, GDE1, GINS2, GLIPR1, GPN1, GPN3, GTF2A2, HAT1, HIGD1A, HLA-DQA1, HLA-DQB1, HSPA14, HSPA8, HSPB8, ID3, IDH3A, IDO1, IFT57,
IGF1, ILF2, IMPA2, ISCA1, ITM2A, JPT1, KPNA2, KRT13, LANCL1, LMO4, LSM1, MAGEB2, MAOB, MAP1A, MCM10, MCM6, MDFIC, ME2, MED27, MEF2C, MFF, MIS18A, MNAT1, MPZL2, MRPL20,
MRPL3, MRPL35, MRPL39, MRPL42, MRPS10, MRPS12, MRPS7, MRTO4, MSH2, MTERF3, MTREX, MYBL1, MYCBP, NAV3, NCAPD3, NCBP1, NDUFA10, NDUFA8, NDUFB3, NFATC3, NID2, NLRP2, NOC3L, NOL11, NPR3,
NR4A2, NREP, NSF, NT5DC2, NUP37, ODC1, ORC5, ORM1, P2RX5, P3H2, PAICS, PBK, PDE4B, PDGFRA, PDSS1, PFKP, PHKA1, PMS1, PNO1, POLE2, POLE3, POLR1E, POLR3B, POLR3K, POP1,
POP5, PPIH, PPP1R3C, PRIM2, PRPF4, PSMC3, PSMC6, PSMD1, PTGDS, PTTG1, PWP1, PWP2, RAB5C, RAD51, RANBP1, RAP1GDS1, RBP1, RCAN1, RCN2, RFC3, RPA2, RPP40, RRP15, RUVBL1, SELENOW,
SGPP1, SHROOM2, SIK1, SLC25A12, SLC26A2, SLN, SMC2, SMYD2, SNRNP25, SRM, SSX1, STMN1, SUPV3L1, TCF21, TEX10, TGFB2, TIMM10, TIMM17A, TIPIN, TK1, TMEM14A, TMEM168, TMSB15A, TMX2, TPD52L1,
TPRKB, TRIP13, TSLIG3A, UBE2N, UCHL5, UFD1, UMPS, UQCRC2, USP16, UTP6, UXS1, VAMP8, VDAC3, VRK1, VRK2, VTCN1, WFDC1, WNT5A, WWTR1, ZW10

Gene list: GR-127935
